# phthalylsulfathiazole

Organism: Homo sapiens
Source: Harmonizome dataset LINCS L1000 CMAP Chemical Perturbation Consensus Signatures
Set type: small molecule perturbation
Association: gene-small molecule associations by differential expression of gene following small molecule perturbation
Measurement: gene expression by L1000 assay

Increased expression (2):
- NFKBIB (NFKB inhibitor beta)
- EPHB2 (EPH receptor B2)

Decreased expression (2):
NR3C1, BAD
